BRD-K88378636_withaferin-a_A375_24_h_0.04_um
Homo sapiens, Harmonizome dataset LINCS L1000 CMAP Signatures of Differentially Expressed Genes for Small Molecules

Set type: small molecule perturbation
Association: gene-small molecule associations by differential expression of gene following small molecule perturbation
Measurement: gene expression by L1000 assay

Increased expression (110):
- NUPR1 (nuclear protein 1, transcriptional regulator)
- SULF1 (sulfatase 1)
- PGAP3 (post-GPI attachment to proteins phospholipase 3)
- WFDC1 (WAP four-disulfide core domain 1)
- ORAI3 (ORAI calcium release-activated calcium modulator 3)
- UCP2 (uncoupling protein 2)
- CBLB (Cbl proto-oncogene B)
- ANXA4 (annexin A4)
- YPEL5 (yippee like 5)
- ZNF91 (zinc finger protein 91)
- ISYNA1 (inositol-3-phosphate synthase 1)
- GATA2 (GATA binding protein 2)
- SSPN (sarcospan)
- RPS27L (ribosomal protein S27 like)
- TMEM35A (transmembrane protein 35A)
- OSBPL9 (oxysterol binding protein like 9)
- GAS6 (growth arrest specific 6)
- COL4A5 (collagen type IV alpha 5 chain)
- PDLIM1 (PDZ and LIM domain 1)
- FOLR1 (folate receptor alpha)
- CLU (clusterin)
- FTH1 (ferritin heavy chain 1)
- KAZN (kazrin, periplakin interacting protein)
- GPRC5B (G protein-coupled receptor class C group 5 member B)
- TPD52L1 (TPD52 like 1)
- TOX (thymocyte selection associated high mobility group box)
- SNHG32 (small nucleolar RNA host gene 32)
- GOLGA8B (golgin A8 family member B)
- ADIRF (adipogenesis regulatory factor)
- SLC6A8 (solute carrier family 6 member 8)
- TUSC3 (tumor suppressor candidate 3)
- PTN (pleiotrophin)
- HMOX1 (heme oxygenase 1)
- NOTCH1 (notch receptor 1)
- CCND2 (cyclin D2)
- RETREG1 (reticulophagy regulator 1)
- ZMAT3 (zinc finger matrin-type 3)
- OPLAH (5-oxoprolinase, ATP-hydrolysing)
- WSB1 (WD repeat and SOCS box containing 1)
- BEX4 (brain expressed X-linked 4)
- EPHX1 (epoxide hydrolase 1)
- COBLL1 (cordon-bleu WH2 repeat protein like 1)
- ERBB2 (erb-b2 receptor tyrosine kinase 2)
- TRIM22 (tripartite motif containing 22)
- DDB2 (damage specific DNA binding protein 2)
- OBSL1 (obscurin like cytoskeletal adaptor 1)
- FADS3 (fatty acid desaturase 3)
- H2BC12 (H2B clustered histone 12)
- DENND1B (DENN domain containing 1B)
- LPAR6 (lysophosphatidic acid receptor 6)
- CYFIP2 (cytoplasmic FMR1 interacting protein 2)
- NDUFA10 (NADH:ubiquinone oxidoreductase subunit A10)
- RNASET2 (ribonuclease T2)
- RARRES2 (retinoic acid receptor responder 2)
- SULT1A1 (sulfotransferase family 1A member 1)
- ABLIM1 (actin binding LIM protein 1)
- MYL9 (myosin light chain 9)
- AKAP8L (A-kinase anchoring protein 8 like)
- SULT1A2 (sulfotransferase family 1A member 2)
- SOX2 (SRY-box transcription factor 2)
- CDKN1A (cyclin dependent kinase inhibitor 1A)
- H2BC5 (H2B clustered histone 5)
- ALDOC (aldolase, fructose-bisphosphate C)
- CFB (complement factor B)
- LANCL1 (LanC like glutathione S-transferase 1)
- PRUNE2 (prune homolog 2 with BCH domain)
- GOLGA8A (golgin A8 family member A)
- SELENBP1 (selenium binding protein 1)
- SELENOP (selenoprotein P)
- ATF3 (activating transcription factor 3)
- GDPD5 (glycerophosphodiester phosphodiesterase domain containing 5)
- EFNA1 (ephrin A1)
- OPTN (optineurin)
- BTG2 (BTG anti-proliferation factor 2)
- KIF1A (kinesin family member 1A)
- ABAT (4-aminobutyrate aminotransferase)
- DRAM1 (DNA damage regulated autophagy modulator 1)
- PDCD4 (programmed cell death 4)
- BAX (BCL2 associated X, apoptosis regulator)
- SPATA20 (spermatogenesis associated 20)
- QPRT (quinolinate phosphoribosyltransferase)
- FDXR (ferredoxin reductase)
- MAGED2 (MAGE family member D2)
- CCN3 (cellular communication network factor 3)
- SERPINF1 (serpin family F member 1)
- ASS1 (argininosuccinate synthase 1)
- DAPK1 (death associated protein kinase 1)
- PROM1 (prominin 1)
- SH3BGRL (SH3 domain binding glutamate rich protein like)
- 1060P11.3
- CES2 (carboxylesterase 2)
- CRYAB (crystallin alpha B)
- RPL31 (ribosomal protein L31)
- GLS (glutaminase)
- IFITM1 (interferon induced transmembrane protein 1)
- PTGS1 (prostaglandin-endoperoxide synthase 1)
- TTC39A (tetratricopeptide repeat domain 39A)
- PAPSS2 (3'-phosphoadenosine 5'-phosphosulfate synthase 2)
- FXR1 (FMR1 autosomal homolog 1)
- SESN1 (sestrin 1)
- PNRC1 (proline rich nuclear receptor coactivator 1)
- H2AC6 (H2A clustered histone 6)
- ACKR3 (atypical chemokine receptor 3)
- MATN2 (matrilin 2)
- CCNG1 (cyclin G1)
- IFI6 (interferon alpha inducible protein 6)
- SOX4 (SRY-box transcription factor 4)
- GPNMB (glycoprotein nmb)
- H1-2 (H1.2 linker histone, cluster member)
- COL9A2 (collagen type IX alpha 2 chain)

Decreased expression (162):
SPINK1, TPX2, HMGA2, GPER1, ANP32E, SUV39H1, MAD2L1, SPTBN1, FOSL1, PPARG, RTN1, NETO2, CEMIP2, FABP5, GINS2, ANO1, SFRP1, ELK3, CCNF, NET1, DKK1, ETV5, CDC25A, RFC2, ASF1B,
GEM, ITGB5, IGHM, LEF1, KIF20A, IER3, AGTR1, TMX4, F5, EXO1, PDLIM5, MAGEA6, STK17A, ETV1, EREG, GNG11, SOX9, EPHA2, LIF, PLAU, TSPAN5, TM4SF1, MICAL2, ALDH1A3, ARHGDIB,
CCNE2, SPTAN1, NNMT, NT5E, CEP55, MLLT11, ABL1, MYBL2, NAV3, APOLD1, PCSK1, FEN1, TOP2A, TGFBR2, PLAUR, FZD7, AURKB, PHLDA2, CXCL1, IER2, DBF4, FXYD5, DTL, SPC25, IGF2BP3,
PLAT, GPRC5A, TIAM1, CCND1, CENPA, CDC45, EGR3, IRS2, NRP1, ATAD2, SERPINI1, GLRX, CDC6, CDK2, KIF14, SHCBP1, EMP1, SLC20A1, RNF128, SPRY4, ACSL1, CST1, MAGEA12, DCBLD2, UBE2C,
NRGN, BIRC5, COL4A2, MAFF, HES1, SPARCL1, DUSP5, SMAGP, MCM3, ITGA6, ETV4, ASPH, STX1A, IFI16, SRPX2, CDCA4, KRT18, HBEGF, STC1, EFHD2, FOXM1, TNC, MKI67, CCN1, TACC3,
NEIL3, HJURP, KIF18B, IGFBP3, TNFRSF21, COL4A1, CAMK2N1, APOBEC3B, SH2B3, TMEM158, DUSP6, INHBA, PHLDA1, FKBP11, FBXO5, COL6A2, MCM10, RRM2, BRCA1, DUSP4, ABHD2, CD24, MCM4, F2RL1, ENC1,
SPRY2, HMGB2, CCNA2, CDK1, NCAPG, PTPN12, MCUB, UPP1, SPATS2L, MYBL1, GTSE1, TUBB4B
